Set: CRCGN008_HEPG2_24H:I16
Species: Homo sapiens
Database: Harmonizome dataset Carcinogenome Chemical Perturbation Carcinogenicity Signatures
Description: 1-benzyl 2-butyl phthalate 2.64 um perturbation at 24 h in HEPG2 (Carcinogenome)
Set type: small molecule perturbation
Association: gene-small molecule perturbation associations by differential expression of gene following small molecule perturbation
Measurement: gene expression by L1000 assay

Increased expression (28):
RPL39L, CCL2, BPHL, HERC6, INPP4B, ABCC5, NUDT9, GSTZ1, MLLT11, NR1H2, MYLK, WDTC1, HDGFL3, SSBP2, APBB2, SNAP25, PRR15L, NMU, PKN1, HEBP1, CHN1, JADE2, GCNT1, CEP15, ARHGEF6,
SENP2, EPHA3, PSMB8

Decreased expression (19):
- ALAS1 (5'-aminolevulinate synthase 1)
- GDF15 (growth differentiation factor 15)
- NRIP1 (nuclear receptor interacting protein 1)
- IARS2 (isoleucyl-tRNA synthetase 2, mitochondrial)
- SYNGAP1 (synaptic Ras GTPase activating protein 1)
- PCCB (propionyl-CoA carboxylase subunit beta)
- CCNB2 (cyclin B2)
- ST6GALNAC2 (ST6 N-acetylgalactosaminide alpha-2,6-sialyltransferase 2)
- PGM1 (phosphoglucomutase 1)
- OXA1L (OXA1L mitochondrial inner membrane insertase)
- SUPV3L1 (Suv3 like RNA helicase)
- TXNDC9 (thioredoxin domain containing 9)
- PSMB10 (proteasome 20S subunit beta 10)
- TWF2 (twinfilin actin binding protein 2)
- NGRN (neugrin, neurite outgrowth associated)
- DDX3Y (DEAD-box helicase 3 Y-linked)
- LRPAP1 (LDL receptor related protein associated protein 1)
- ABCD1 (ATP binding cassette subfamily D member 1)
- ASB7 (ankyrin repeat and SOCS box containing 7)
